Gene list: CPC006 HCT116 6H-salermide-120.0
Species: Homo sapiens
Database: Enrichr library LINCS L1000 Chem Pert
Set type: genes differentially expressed after treatment with a drug or compound
Resource: https://clue.io/

Up-regulated or higher (87):
HAVCR1 KCNMA1 CEP72 ASCL1 P2RY14 HLTF MT1G FTSJ1 INF2 PTK2B ECEL1 CCL25 CAPN10 PLCE1 HLA-DMB PSMG1 MTMR7 GJB3 MAP2K2 ISYNA1 TANC2 PPFIBP2 HEBP1 GAPDH CCDC22
ARID4A CDHR1 CRTAP GNG5 ING1 CEP97 DTNA B9D2 LMO4 MS4A12 FAM234B NOTCH1 NSUN6 STX1A ORC1 NCR3 IL27RA CACNA1I HSD17B11 PDE4DIP APEH IL22RA1 AAGAB CCDC59 BEX4
ZNF33B HTR5A PAX4 ADH5 NBR1 SYT11 PRCP CYP3A43 PLEKHH3 IL16 ERLIN1 ASAP2 C11orf71 RADX COL1A1 SNCA IL17RC AKAP13 DBH TRIM13 MVB12B C2CD5 MEIS3P1 FBXL12 PTPN21
TALDO1 ATP2B3 UBQLN2 ASRGL1 ATP2B1 HACL2 CDK10 PPIA CTBP2 CCN2 BATF AK2

Down-regulated or lower (59):
AADAC, ABCC6, ACTL7A, ALDH3B1, ANKRA2, ANKRD2, AP3S2, APLNR, APOC4, ARHGAP22, ASGR2, ATXN7L1, BABAM2, BBX, BFAR, BNIP3, BRCA2, CA4, CCDC81, CCND3, CD3E, CDC45, CLCN7, COPZ2, CYLD,
DDX27, EDNRB, EED, EML3, EPM2A, GABRA6, GABRR2, GRN, HDAC6, IFNA2, KIT, KLHL21, LHCGR, LHX1, MLN, NHLRC2, NPEPL1, NR4A2, PAX8, PECR, PHGDH, PKLR, PRSS23, PSG3, REEP4,
RFX5, RNH1, RPA1, RREB1, SOX11, STK10, TFPI, TNFRSF21, ZNF586
